Gene list: CD63
Species: Homo sapiens
Database: Harmonizome dataset CM4AI KOLF21J CRISPRi Gene Perturbation Atlas
Description: CD63 molecule. The protein encoded by this gene is a member of the transmembrane 4 superfamily, also known as the tetraspanin family. Most of these members are cell-surface proteins that are characterized by the presence of four hydrophobic domains. The proteins mediate signal transduction events that play a role in the regulation of cell development, activation, growth and motility. The encoded protein is a cell surface glycoprotein that is known to complex with integrins. It may function as a blood platelet activation marker. Deficiency of this protein is associated with Hermansky-Pudlak syndrome. Also this gene has been associated with tumor progression. Alternative splicing results in multiple transcript variants encoding different protein isoforms. [provided by RefSeq, Apr 2012] (NCBI Entrez Gene Database, 967)
Set type: gene perturbation
Association: gene-gene perturbation associations by differential expression of gene A following perturbation of gene B
Measurement: gene expression by RNA-seq

Increased expression (236):
SPDYE6, ASPDH, IL22RA1, OR1A1, GLYAT, PNMA3, CASP4, TNFSF15, SPDYE4, NRAP, SLC46A2, SLC5A1, NAPSA, SLC22A16, MEP1A, NCBP2L, GJA3, FAM90A26, LY86, LURAP1L, SOX1, PDE6C, OR10A2, CYP4A11, SGPP2,
SLC39A4, ANKRD34A, TRAT1, PTGFR, THRSP, C3orf22, GMFG, OR2AJ1, TMEM121, CCL3L3, OPRL1, MSC, SH2D6, OR2AG1, UCP1, CSTL1, KCNJ8, PAX9, FETUB, OLIG2, SIGLEC7, MUC22, FOXD1, ZC3H11C, ST6GALNAC2,
CD300LF, SRGN, SPRR2E, OR6F1, ABCC12, CYLC1, BDKRB1, GRAP, MCHR2, GBP6, GBP4, DPEP2NB, CPNE8-AS1, H3C3, MAJIN, TMEM270, GARIN6, GSTT4, CCDC198, ANGPTL8, MYL10, OR52E6, ZNF705D, PRR3, SLC9A4,
SMPX, AWAT1, SCRT1, GOLGA7B, MEOX1, AKR1D1, DSG1, GJD4, GJD2, CDKN2A, TAF1L, GATA1, RNF183, CCDC42, CNTN6, MOV10L1, ABCB11, MPPED1, S100G, PCDHA3, HBD, ITGAM, ERMN, PDCL2, FNDC9,
FNDC8, KCNK3, NXNL1, ZNF541, FATE1, CMTM5, HSF4, RNF222, MT1B, SLC7A4, NUTM2F, ACKR1, ZXDA, AGR2, PRSS55, MAMDC4, CTAGE9, TH, HTR1B, ZIM2, HIGD2B, MOS, DCT, CCDC70, PHACTR3,
UTS2R, VWA3B, ADAMDEC1, PCP2, DUOX2, SCML4, KLF1, FAM177B, NIPAL4, COX7B2, CLCA4, ARSH, ANGPTL6, TAS2R10, GREM1, ERAP2, SPACA5, MMP12, HRG, MAGEA10, SOST, TMEM156, LANCL3, RHAG, AVP,
IRX1, BFSP2, MAN2A2, OVOL1, CA9, NDUFAF7, TCF24, PPIL1, INTS11, HSP90AB1, RPSA, PLEKHM2, MYH14, SARNP, MBOAT2, GPR37, LRP8, SEC23B, MAP3K11, TPRG1, CD22, SPX, TK2, POPDC1, TUBB6,
TMSB15B, OVOL2, GJC2, COL19A1, EPB41L3, NOC2L, MIER2, PFN4, KLHL26, DHX58, STK26, LURAP1, CUL2, NWD2, PWWP2A, CCNK, ISOC1, GORAB, PALLD, MET, SAMTOR, FEM1C, RMP24, KNL1, WWP1,
ACTG2, ABCF2, TMEM87B, ZCWPW1, ELOF1, FAXC, SUMO2, COG7, DAXX, DROSHA, TMOD4, DCTN1, FBXO25, ITGB8, ZNF30, CMBL, CLTA, RPL23A, POFUT3, ZNF101, MTMR7, PCNP, BMP8B, EID2, NCS1,
IBA57, MRI1, SIN3B, C14orf93, EID2B, PLAAT3, NUP155, ZBTB43, HS6ST3, CCDC14, LARS1

Decreased expression (106):
FNDC7, RFPL2, KCNIP3, RNF208, RNASE1, KIF2A, ASGR2, F2RL2, LOC122526780, GYPB, GPR22, AQP3, PRDM1, PTGER1, GRM2, EBI3, SLC11A1, SLC6A12, NPSR1, RIBC1, SEL1L2, LHX2, PLPP4, PRSS33, EPOP,
STX11, C6orf118, FRMPD1, IRF8, SSTR1, LGALS7B, CIMAP2, GTF2A1L, C1RL, GPNMB, STARD5, CORO1A, TTLL12, NPRL2, TAS2R30, DISP3, SLC6A11, CD63, ANO9, SLC10A3, PREX2, PHF6, SUCLG1, RNASEL, RLN1,
SPEF2, RBP5, HCLS1, GRIN3B, SLC16A4, CCNB2, PHRF1, SMC1A, MCTP1, SRPRA, RB1, SYT12, ZNF619, CYP27C1, ATP2C1, FOXO6, CPXM1, LRRC19, RASD2, PROC, TBCCD1, ZMYND8, ZSCAN31, FANCD2OS, MVP,
CELF6, TRPC6, RPUSD3, ACAD9, ZNF670, FGF9, WDR41, SELENBP1, BZW1, DHX33, IQUB, ERI2, PHOSPHO2-KLHL23, TARBP1, PRKRA, ALAD, MAEA, TSHR, CDC42EP1, SUFU, SHC1, YY1AP1, CCR5AS, TUT7, OTUD5,
WDR6, COASY, NUP205, TLNRD1, TRIM36, BMPER
